# BRD-K06997715

Organism: Homo sapiens
Source: Harmonizome dataset LINCS L1000 CMAP Chemical Perturbation Consensus Signatures
Set type: small molecule perturbation
Association: gene-small molecule associations by differential expression of gene following small molecule perturbation
Measurement: gene expression by L1000 assay

Increased expression (285):
CEP250, ASF1B, SFTPC, OR2S2, INCENP, MXD3, BLMH, INO80D, PIK3C2B, CD81, HTATSF1, DIPK2B, MGP, AMHR2, PAQR6, GADD45B, DNAI1, DNAH6, PCDHA3, USP14, TAAR5, NCR2, GRM4, SLC26A6, UCP2,
IFIT3, KMT2A, DENND1C, CKAP5, IK, DNAH2, BRD2, CCNP, PEX2, GRAP2, IL19, KIAA0040, SIRT6, SLC5A5, CHD4, PSG4, BRD7, DRC4, BLTP2, SYNGR2, PPIG, SEC62, TEX28, LMTK2, HSF1,
HNRNPA0, NKAIN1, PA2G4, ZFHX3, SFTPB, PSMD1, SDHAP1, LAMP3, JAK3, MATN1, TMEM140, KIFC1, CLEC1B, ANKMY1, SCD, MAP4K1, ETV5, MUC5B, ITGB5, ILKAP, PRRC2A, MKI67, DNAH3, GPR137, AMH,
PLCG1, OAS3, LRRFIP1, VCP, SFTPA2, SFTPD, LUZP4, SNRPA, FGF23, HSP90B2P, HDAC11, ZNF446, SIT1, SMCP, REEP2, TPX2, SNED1, CDC25B, SLC38A1, DOC2B, SH2B2, CSNK2A2, CEP57, CENPF, OVOL1,
PODNL1, AVPR1B, ALDOA, CCL22, MED1, LDB1, PUM1, ACVRL1, ATG9A, CNTFR, AATF, SIL1, PRORP, PTPN1, BAZ2A, TMEM176A, ECH1, DLEC1, HOXB7, TCF7, KIF3B, PTGIR, CACNB3, EVPL, TNFSF10,
FCN3, PRR14, ABCA3, STK25, FDXR, TCP10L, NTS, PPME1, PACC1, AAAS, ANKHD1, PZP, GAA, SPARC, PGLYRP4, ICOSLG, JAM3, TROAP, TUBA4B, WNK1, PYGB, CHRNB2, SHBG, TUBG1, TMEM176B,
SLC12A7, AMBRA1, HAUS2, LGALS9, PRSS21, PRAMEF11, GPX4, OR2C1, GTSE1, TEKT2, ASCL3, LIG1, MGLL, PRKD2, RAD54L2, DNAAF8, ELOVL5, PTPN6, UBE2D2, EIF5B, CLN6, SLC46A3, SMPD2, AP2B1, TSNAXIP1,
NOX1, TRIM26, SPAG8, ENTPD6, SDHA, CHRM5, GBA3, HHLA1, EVX1, CTSD, PPP6R1, ATF6B, HNF1B, ASAP1, ZDHHC24, OR1D2, PFDN6, SDC3, PLXND1, CLDN17, TBC1D29P, INTS1, HPS1, CEP131, ASRGL1,
PSG7, DNAI2, SAP18, MPL, CPNE7, F2R, PPDPF, PGBD5, TEX13B, IFT88, GSTA3, TMED9, GRPR, CHRM4, EPB41, GPER1, C4BPA, INHBC, PRODH, TMEM143, TSPO2, OR3A3, F2RL2, LIMS1, CASR,
PCSK6, GPR143, SLC6A20, AGER, TUB, ERBB3, ZC3H7B, ANKZF1, ZNRF4, RAPGEF5, CETN1, EDC4, PLD2, PRSS53, SQSTM1, NR2F2, FBXL6, LYVE1, PLA1A, VWA5A, BFAR, LMTK1, PASK, IL17RA, FSHR,
MX1, POU2F2, RUNDC3A, HIP1, ZFC3H1, WBP4, MYDGF, IZUMO4, IGFBP5, CXXC1, GH2, HOXB5, IFIT1, LRRC41, XRCC1, ZNF160, LINC00652, GTF2F1, GALNT2, GP9, CD70, TAS2R13, IDH2, RNF39, OAS2,
PAX7, SHFL, LENEP, CACNB1, CFI, SLC22A14, PRG3, ESRRA, HCG9, USP18

Decreased expression (355):
SOCS5 ZNF518A FZD7 RRP15 TMA16 RPL23AP7 SNX16 EIF4E DCAF17 ANAPC13 ZFX SLC30A10 ZNF236 GRWD1 MAP4K3 SEC22A ARHGAP12 GPN1 CCNT2 E2F6 PCNX4 PPP4R3B NRAS INTS3 LYPD3
RCOR3 TRMT13 TRPC1 ZNF410 RPS4X C9orf40 SMC5 DTWD1 PAK1IP1 SUPT7L TRDMT1 YRDC ZNF248 KIN GKN1 ZNF107 ZNF280D THNSL1 VEGFC FERRY3 STAM2 MGAM AIRIM MBTPS1 QTMAN
RBL1 ZNF292 MED7 SRSF3 TMEM267 NCKAP1 NIN ZNF287 EXOG MAGI2 CSTA DGKI CCDC121 FAM204A MAK16 POLR3F NAA50 TIMM8A ZNF639 TAF1A KRTAP1-1 B3GALNT1 NOVA1 CHMP3 CKAP4
GUF1 PJA1 WDHD1 CPLANE1 MORF4L1 ADGRA3 BTBD8 STAG1 SETMAR OMD ATRAID AP1AR TRAPPC13 TMED7 TMEM38B SUV39H2 ZFP37 CASD1 HPS4 MED27 ROR1 USP46 ABCA11P FGF12 BRIX1
TSPAN2 MCF2L2 IMPACT KPNA5 ZNF571 ADGRL4 SLC15A2 SLC26A4 KATNBL1 EIF2B1 MED21 TMEM184C CDH18 ATF2 NXN PURG CBLL1 PGGT1B CDC7 ANAPC10 TRAPPC11 TRPC4 ERCC8 RPL30 RP2
AIMP1 CRIP1 IL26 ACTR2 STRN3 ERLIN2 RABGAP1L MAGOHB BLZF1 KLHL23 PDS5B CENPQ HDDC2 RPS27 NHLRC2 SPTLC1 LIPF FAM149B1 GABRG2 LRIG2 ATP13A3 SLC12A1 RAN RPS27A GMFB
TTC33 NACA2 APC RAD52 CUX2 SEPHS1 THPO PPP3CC RIT2 MAP2K4 YIPF4 EGFL7 SLC14A1 MAN1A2 KLF3-AS1 MARCHF7 DHFRP3 BMI1 GIN1 CYP7A1 UBE2K ZNF37BP ZSCAN12 ZNF804A ZBTB3
MAPK6 APPL1 METTL18 RFPL1S BLVRB ZNF202 SH3GL2 THAP9 RPS13 RAB40A KRT10 SRF WDR3 VAMP4 SLC25A12 G3BP2 GLRX2 PSPH ZNF197 PTGES3 GOLT1B ZNF493 COPS3 PTH2R BCAP29
INTS12 PKDREJ ZFP69B FZD1 ZNF468 GTPBP4 SLC25A16 HEATR3 B3GALT2 CEP290 IBTK ZNF254 PHF14 RERGL QTRT2 ZNF623 WTAP MAP4K5 NEK4 HAUS6 MORF4L2 MTHFD2L GPR85 UBE2D1 RAB33B
MBNL3 GLMN HMG20A LARP6 SLC25A17 LIN7A MLX MAGEB1 RABIF JUN ZNF484 HERC3 ZBTB6 TAF1B S100A12 SRRD ZKSCAN7 PALS1 PFKFB2 MRPL20 IPCEF1 PPP3CA PLOD2 NT5C2 AFP
ATF1 PUM2 RAB7A NLRP3 FPGT RRP12 MLH3 MINDY3 CMC2 CHRD TMEM254 GLT8D1 FGR BCAS2 LDAH UTS2 CLCC1 SCAPER ACOX3 CTBS MRPL36 ZNF177 MYL12B PRPF18 MYNN
ZNF43 SRR CGRRF1 H2AJ STAM ASMT DUS4L PYGO1 PPM1B STEEP1 NXT2 EOGT RPP40 NABP1 PHYH BEND5 ZNF675 PARG CCNE2 ZNF143 PSCA PDP1 NGDN EMC8 GPALPP1
TMEM33 FUBP3 FUT9 ZKSCAN5 RNASEH2B DENR APOBEC3B ZNF234 GALNT1 MORC1 SENP7 EXD2 MRPS14 DCK HIKESHI EIF3L SPATA7 MTMR7 AZI2 KRT12 ZNF141 LIN7C STK32B LIG4 SLC35F5
ZBED8 SCN3A IL17A IFT70A NOL11 MATN3 RYK MSANTD2 SNX3 CYP20A1 BLTP3B UBXN2B ADAM22 ZBED5 SCRN3 SLC25A24 MANEA FZD5 ACADSB FCF1 CKS1B CPEB3 PUS7L MTERF3 CENPI
ANKMY2 GLIPR1 METTL22 FHIT LOC155060
